Organism: Homo sapiens
Source: Enrichr library LINCS L1000 Chem Pert Consensus Sigs
Set type: genes differentially expressed after treatment with a drug or compound
Resource: https://maayanlab.cloud/sigcom-lincs/#/Download

Up-regulated or higher (235):
TESMIN, TAP1, ATP6AP1, MUC16, PCK2, ZNF652, LTA4H, RXYLT1, AKR7A3, RDH14, NPM3, ASS1, HDAC9, DDB2, DDX21, SOX9, P4HTM, PILRB, TCTN1, CLEC7A, INPP1, TSPAN1, SPON1, ENTR1, BCL2L1,
TRMT1, ANXA4, GSDME, IGF1, ZNF426, RSL1D1, EPCAM, PLEKHF2, ZDHHC4, AHNAK2, FDXR, PXMP2, SPG21, ITPR3, SRSF6, TM4SF4, METTL8, HLA-DOB, TRIM66, EIF2S3, RBM8A, CCZ1B, NME5, GNPDA1, GLOD4,
RELB, SEL1L3, MRPS2, KRT8, SCG5, OXA1L, UBR7, HEXB, CXCL10, EEF1D, IFRD2, EREG, IMPDH2, TRIAP1, HEBP1, GAA, CCDC92, CDK4, CCL8, TPP1, ASNS, BANK1, CCNG1, EIF3G, CXADR,
POGK, PSTPIP2, LETMD1, PUS1, TMEM147, GTF2H4, PPIF, RFK, ZBED2, CAMKK2, NSA2, SH3YL1, DCTPP1, MXRA5, PABPC4, SLC25A6, F2RL1, SCAND1, MGAT4B, THBS3, FAS, ZNF3, IL32, PYCR1, SERPINA1,
BHLHE41, TPD52, NPIPB3, WSB2, MCTP1, MAFB, CDKN1A, ANKRD10, CLIC5, LRPPRC, RPL29, LGALS4, ZNF512B, TIMM9, TNFRSF10B, CCNB1IP1, CXCL8, ZNF264, NOAZFP, ITGB1BP1, DAXX, TRAPPC2, ADGRE5, ICA1, GUCY1A1,
ACAA1, GGCT, ZNF593, CXCL13, SCO2, TRAPPC3, PAQR6, PSMB8, AREG, ZNF91, RIPK2, QDPR, CSTB, UTP14A, VCAM1, RRAGD, ZFAND1, CYB5R1, UBE2G2, GDF15, HS1BP3, RBP1, CXCL2, EEF1B2, NFKBIA,
OSBPL3, CHI3L1, STX3, ZNF195, RPL14, NUP210, AKR7A2, PLPP2, ZNF83, CFB, EGR2, CTSK, SNX1, EGR1, SLC7A1, SLC25A15, PTP4A2, SHMT2, TIMM13, CLDN1, MSLN, PPA1, DUSP3, RASA4, EIF3D,
ZMAT3, PMS1, FUCA1, MCOLN1, SFRP4, PLEKHJ1, CXCL5, CCNL2, DHRS1, OBSL1, CLU, XPOT, SPATA20, MSL1, MRPS30, EEF2, ADO, IDO1, PNN, HLA-DQA1, ME3, RFX5, COL14A1, IRAK1, CDV3,
RCBTB1, SPR, ASAH1, CAD, OLFM1, MECOM, TTC3, SLC35F2, CSNK2A2, MAB21L2, GPX4, SLCO1B3, SHLD2, TCEA2, RPL36, DACH1, CXCL14, PARP6, LTB, CD52, AHCY, ATP5F1D, PIGG, RABGGTB, VDAC1,
DNAJA3, MCCC2, CAMLG, ESR1, METTL3, CUTA, NEU1, STAP2, APEX1, TNFAIP2

Down-regulated or lower (249):
FZD2, TBL1XR1, FADS2, NDRG1, KCTD9, FGG, CHST11, PCOLCE2, TIMP3, MT2A, MT1G, CASK, LBH, ZMIZ1, CUX1, OSR2, IFI16, CD55, ADAMTS1, PTPRZ1, KDM3A, LAMA4, SLC2A3, FUT8, LOXL2,
TGIF1, CBR3, INHBA, HSPA2, NTS, ALDH1A3, AQP3, DHRS3, TUBA1A, CAV2, CDH2, LAPTM5, PLK1, TTK, SQLE, CRYM, PROM1, TYROBP, ZIC1, DAB2, SCGB2A2, NCOA2, MBNL2, PLA2G2A, TGFBR3,
S100A9, POLE2, PLAT, PLOD2, EDN3, NID1, SPOCK1, NDC80, PBXIP1, KRT5, PLP1, VLDLR, CTDSP2, IRF2, GSTA1, FERMT2, MGP, WDTC1, CHIC2, NEBL, LRRC17, TNFSF10, CSGALNACT1, SLC26A2, EMP2,
STC1, RPS4Y1, CSRP2, PDGFRA, SCGB1D2, IGF1R, FADS1, PLCB1, NEK7, ATAD2, YPEL5, CEACAM6, MAOA, JARID2, ZHX2, NCALD, ITGA6, COL5A2, CDK19, PCCB, ADAM10, ACAT2, TCN1, CDH19, ERP44,
OGA, REXO2, IDI1, DLK1, COL1A2, HMGB2, NEDD9, CLEC2B, TCF4, PLPP3, FNDC3B, AUH, MT1X, CEACAM1, MSMO1, LHFPL2, ZBTB16, TLE4, CITED2, PCK1, HEY1, ITM2C, RBPMS, TUBB2A, UCP2,
TMEM50A, OXTR, ATP9A, PLIN2, BNIP3L, SERPINA3, GALC, APOD, GOLT1B, UAP1, TENT5A, IGSF3, CAMK2N1, MTUS1, KIF14, ASPM, PFKFB3, CRYBG1, TFPI, MNAT1, LXN, NES, TSPAN13, CCNA2, NUSAP1,
HMGCS1, ERBB2, AUTS2, MT1H, EFHD1, ADM, DAAM1, HBP1, SPARC, FSTL1, FABP7, TMSB15A, LGR4, KDM5D, SORL1, RCAN1, WWTR1, PHACTR2, PDGFD, PEG10, CCNC, IGFBP3, FDFT1, S100P, AKR1C1,
TAX1BP1, EAPP, SPC25, TFDP2, LANCL2, SOX10, CBLB, GLRX, UGDH, CPM, KLHDC2, IGFBP5, AKR1C3, INPP4B, MATN2, KIF20A, ITM2A, KRT15, ADRB2, FOXO4, RAB15, AMIGO2, RB1CC1, GRK5, STAR,
JAM3, TMEM45A, GABARAPL1, LTBP1, GPRC5A, S100A8, APOBEC3B, TPM4, LOX, WNT5A, CNN3, FGF13, ID4, EFEMP1, TNC, ABHD4, IGFBP4, FXYD3, CDC20, CEMIP2, P3H2, BTG1, SLC1A1, TFAP2C, MT1HL1,
STMN1, RGS2, INSIG1, RASA1, ID2, AKR1C2, RHOBTB3, CENPU, CALR, DLC1, SOX13, SLC24A3, HILPDA, CADM1, ALOX5AP, HAS2, HOXC6, SFRP1, SCFD1, ATF6, UCHL1, DEPP1, DLGAP5, SPTSSA

Gene set: SB-218078
